Gene set: COPE
Species: Homo sapiens
Database: Harmonizome dataset CM4AI KOLF21J CRISPRi Gene Perturbation Atlas
Description: coatomer protein complex, subunit epsilon. The product of this gene is an epsilon subunit of coatomer protein complex. Coatomer is a cytosolic protein complex that binds to dilysine motifs and reversibly associates with Golgi non-clathrin-coated vesicles. It is required for budding from Golgi membranes, and is essential for the retrograde Golgi-to-ER transport of dilysine-tagged proteins. Coatomer complex consists of at least the alpha, beta, beta', gamma, delta, epsilon and zeta subunits. Alternatively spliced transcript variants encoding different isoforms have been identified. [provided by RefSeq, Jul 2008] (NCBI Entrez Gene Database, 11316)
Set type: gene perturbation
Association: gene-gene perturbation associations by differential expression of gene A following perturbation of gene B
Measurement: gene expression by RNA-seq

Increased expression (227):
TMPRSS11E, AGBL4, DMRTC1, GRAP, MID2, TNFSF13, SUN3, APOBEC4, MYH15, LMO1, TEX101, AQP6, HES3, FOXD1, UBQLNL, CLDN34, SPAM1, AANAT, GAD2, BHMT, TMEM132C, TBXT, LOC112694756, ABCA4, RAG2,
OTOF, SERPINE1, NCF1, LILRB3, NFAM1, CD274, MBLAC1, SLC35G5, UGT1A8, ITIH2, SPINK4, NMUR2, ENTHD1, SLC26A1, RSPO1, ADH1A, AIPL1, RNF39, TUB, ACOT12, MOGAT3, PAEP, CPB2, CLEC5A, LRRIQ4,
PTGER3, AVPR2, SPRR1B, CPLX3, NMS, TLX3, NEU4, BMP3, GPR20, ADAD2, PRDM12, COL15A1, APP-DT, GPR33, TRPC7, SPI1, OR2T8, POM121L2, MLN, COXFA4L2, BDKRB2, ARMCX5-GPRASP2, C2orf72, YPEL4, DRC5,
LINC02268, LHFPL7, CFAP97D1, CFAP157, GUCY1A1, STING1, SQOR, H2BC1, DDC, HTR3D, GATA4, OR7D2, THPO, PTPRH, CD300LG, LBHD1, FAM3D, SLC22A16, NTRK2, GPR75, SIX6, MAG, CBLN4, NR1I3, IL16,
SAMD15, SAA4, CCR3, LSP1, C1QTNF9, PI4K2A, F8A2, RER1, FAM90A26, ARL13A, KCNA6, RBBP8NL, ZSCAN4, ARHGAP20, ENDOU, RPA4, PCDHGB1, OR9Q1, CAGE1, ZMYND10, HSPB9, ERVV-1, DMTN, ACTR1A, OR13A1,
ECM1, CERKL, SYNE3, CD27, LCNL1, SLCO2B1, PRPH, EGR3, KIAA1210, P2RX3, AGAP2, LMOD3, PRPH2, OTOP2, COX7B2, DUOX2, CDHR5, CTSS, C11orf91, S100A14, ABHD1, ADCY4, SLC17A3, TMPRSS15, ADAM20,
GRK1, ANGPTL5, CDCP2, ZNF831, MROH2A, SLC18A1, KRTAP13-4, PCDHGA12, NLRP14, NRGN, SYTL4, CXorf58, RTP4, MC5R, EPX, POTEF, MT1A, LMX1A, RNF222, DKK1, FLG2, EPHB3, CHST5, CHAT, CRTAM,
ASCL1, PANK4, TMEM64, SKAP1, FNDC3B, SLC39A14, FAM20C, ITLN2, TPPP2, SMYD4, ZFYVE28, EPB41L3, CBX8, ILK, ABCA3, ANP32B, COL28A1, CLEC4C, ZNF785, CHD3, TBX6, SEZ6L2, COMMD1, IGSF9B, FASTK,
LRRC37A2, RNF7, OR14A2, BET1L, ZNF567, RAB3C, MRFAP1L2, STARD3NL, TRAPPC2B, CNFN, SUGP1, CHMP7, MIOS, ZNF799, SH2D3C, TSR2, PIR, B3GNT2, COQ6, RMDN1, SEL1L3, IL10RB, ARL10, TIMM17A, GSE1,
ZNF277, HAGHL

Decreased expression (132):
BARX1 RTN1 PTGS1 MUC1 CARD6 LIMS2 NXPH4 GABRD KLRK1 FBXO32 EIF2B4 TUBA8 EFCAB8 TSKS KCNH1 DGAT2L6 SH3RF3 RPL3L UBE2Z CD22 DCST2 BRINP2 LANCL3 ERAP1 PSD2
LIN37 DSG3 PIGH ARHGDIB ISM2 PLCD4 LDLRAD2 COPE COX8C IGIP PLPPR1 TEX46 ITGAM MOB1B CKM FBXL22 PTPRB CENPF MAK PRCD COL12A1 ANKRD26 LHFPL6 ZMPSTE24 ZNF652
TRIM22 SNX4 HPCA SKA2 SAT1 IRX2 PLEKHG1 BABAM1 MNT RBSN ABCC1 PLXNA3 NXPE3 KCTD19 ABCF3 TSPAN5 AMPH RUNX3 NBPF10 RPGRIP1 RNASE1 SHROOM3 CPQ KLHL18 ACAN
PYGL ADAM12 HARS1 HAPSTR1 RNF122 IGSF3 NDUFS4 GARIN1B MRPL14 NAPB CCDC85C SLTM MTMR8 DUS1L CHLSN SMARCA2 ZNF892 MSH3 PPP1R35 TULP1 BOP1 NPY1R REXO2 RAPGEF5 CDH13
EMC8 RAPGEF1 PHF5A HGS ART3 RETSAT SNX18 SMIM15 GEMIN4 ANKRD16 MDGA2 TTLL3 RBM28 FAM53B NABP1 UBE2D4 EPB41L1 DPYSL3 RNF121 UHRF2 GCH1 MEF2B PALS1 C2CD2 GCFC2
P2RX7 POLR1C TMEM74B TNFRSF13C ADAP1 PMS1 CCDC62
